Increased/decreased drug resistance in HCT 116, YM-155 (sepantronium bromide) 4 nM
Homo sapiens, BioGRID ORCS

Authors screened a particular molecular subtype of colorectal cancer for increased resistance (positive score FDR<0.2) or decreased resistance (negative score FDR<0.2) to the BIRC5 suppressor YM155

Cells: HCT 116 (Colorectal Cancer Cell Line)
Setup: Drug Exposure, 12 Days, YM-155 (sepantronium bromide) 4 nM
Phenotype: response to chemicals
Library: TKO (Toronto Knockout) v1 (CRISPRn, knockout, Cas9)
Format: Pool, positive and negative selection
Genes scored: 17153
Analysis: MaGeCK
Hit criterion: Score.2 (FDR) < 0.2 OR Score.4 (FDR) < 0.2
Study: Zhan T (2020), PMID 33186476

Hits (18):
- PICALM (phosphatidylinositol binding clathrin assembly protein): MAGeCK neg score 1.54e-06
- SMAGP (small cell adhesion glycoprotein): MAGeCK neg score 4.27e-06
- CISD3 (CDGSH iron sulfur domain 3): MAGeCK neg score 6.06e-06
- ZNF804B (zinc finger protein 804B): MAGeCK neg score 0.123
- LPAR2 (lysophosphatidic acid receptor 2): MAGeCK neg score 0.476
- SNX17 (sorting nexin 17): MAGeCK neg score 0.564
- RIF1 (replication timing regulatory factor 1): MAGeCK neg score 0.811
- KLF10 (KLF transcription factor 10): MAGeCK neg score 0.918
- WDR44 (WD repeat domain 44): MAGeCK neg score 0.988
- SNX27 (sorting nexin 27): MAGeCK neg score 0.995
- SRCAP (Snf2 related CREBBP activator protein): MAGeCK neg score 0.999
- RIC8A (RIC8 guanine nucleotide exchange factor A): MAGeCK neg score 1
- ALDH7A1 (aldehyde dehydrogenase 7 family member A1): MAGeCK neg score 1
- SNAP29 (synaptosome associated protein 29): MAGeCK neg score 1
- EFEMP1 (EGF-like fibulin extracellular matrix protein 1): MAGeCK neg score 1
- CCDC22 (CCC complex scaffolding subunit CCDC22): MAGeCK neg score 1
- SLC35F2 (solute carrier family 35 member F2): MAGeCK neg score 1
- WASHC4 (WASH complex subunit 4): MAGeCK neg score 1
